# CPC014 HT29 6H-hy-11006-10.0

Organism: Homo sapiens
Source: Enrichr library LINCS L1000 Chem Pert
Set type: genes differentially expressed after treatment with a drug or compound
Resource: https://clue.io/

Up-regulated or higher (13):
- BAZ2A (bromodomain adjacent to zinc finger domain 2A)
- CAPN10 (calpain 10)
- CDC14A (cell division cycle 14A)
- CDS2 (CDP-diacylglycerol synthase 2)
- DCAF11 (DDB1 and CUL4 associated factor 11)
- ETV2 (ETS variant transcription factor 2)
- HNRNPR (heterogeneous nuclear ribonucleoprotein R)
- MYC (MYC proto-oncogene, bHLH transcription factor)
- NCAPD2 (non-SMC condensin I complex subunit D2)
- NOTCH1 (notch receptor 1)
- PRDM16 (PR/SET domain 16)
- SKP1 (S-phase kinase associated protein 1)
- SMC1A (structural maintenance of chromosomes 1A)

Down-regulated or lower (38):
- ACSBG1 (acyl-CoA synthetase bubblegum family member 1)
- AFF1 (ALF transcription elongation factor 1)
- AKR1B1 (aldo-keto reductase family 1 member B)
- ALX3 (ALX homeobox 3)
- AP1M2 (adaptor related protein complex 1 subunit mu 2)
- ATP2C1 (ATPase secretory pathway Ca2+ transporting 1)
- AURKA (aurora kinase A)
- BAHCC1 (BAH domain and coiled-coil containing 1)
- CCL5 (C-C motif chemokine ligand 5)
- CD6 (CD6 molecule)
- COL4A6 (collagen type IV alpha 6 chain)
- CYLD (CYLD lysine 63 deubiquitinase)
- DPP6 (dipeptidyl peptidase like 6)
- EHMT1 (euchromatic histone lysine methyltransferase 1)
- FKBP4 (FKBP prolyl isomerase 4)
- FOXO1 (forkhead box O1)
- GABRE (gamma-aminobutyric acid type A receptor subunit epsilon)
- GAS2 (growth arrest specific 2)
- H3C11 (H3 clustered histone 11)
- KCNK15 (potassium two pore domain channel subfamily K member 15)
- KLHL21 (kelch like family member 21)
- LPGAT1 (lysophosphatidylglycerol acyltransferase 1)
- NOS3 (nitric oxide synthase 3)
- NPRL2 (NPR2 like, GATOR1 complex subunit)
- PKLR (pyruvate kinase L/R)
- POLR1HASP (POLR1H antisense, pseudogene)
- PRL (prolactin)
- RBKS (ribokinase)
- RPL18 (ribosomal protein L18)
- SH3BP5 (SH3 domain binding protein 5)
- SMNDC1 (survival motor neuron domain containing 1)
- SOX11 (SRY-box transcription factor 11)
- WNT7A (Wnt family member 7A)
- WSB2 (WD repeat and SOCS box containing 2)
- ZNF839 (zinc finger protein 839)
- ZNF84 (zinc finger protein 84)
- ZNRF4 (zinc and ring finger 4)
- ZP2 (zona pellucida glycoprotein 2)
